Gene list: miR-92a-1 Whole embryo Knockout GSE63813
Species: Mus musculus
Database: Enrichr library RNA-Seq Disease Gene and Drug Signatures from GEO
Study: GSE63813
Set type: genes differentially expressed between conditions of a GEO RNA-seq study
Resource: http://www.ncbi.nlm.nih.gov/geo/

Up-regulated or higher (498):
Rpl3 Sel1l Fmr1 Tfrc Necap1 Sh3pxd2a Tpm3 Cs Cpd Hdgf Fscn1 Col18a1 Gm5641 Gxylt1 Plxna1 Rplp2 Ubap2 Srrt Hspa5 Mtmr4 Slc39a7 Slc6a6 Ubqln1 Ncor2 Ubb
Col3a1 Scrib Ubfd1 Sympk Maged1 Lrp2 Igf2bp1 Ywhab Ppia Sec31a Cdc37 Sfxn1 Nptn Gatad2a Celsr2 Eef2 Otud4 Tuba1a Tenm3 Rcc2 Crabp2 Itpr1 Incenp Myl12a Pdia3
Srrm1 Hnrnpa0 Igf2 Hsp90ab1 Ipo4 Smarcc1 Mllt1 Upf1 Psmd2 Mia3 Cdk16 Ptbp1 Brd4 Ftl1 Safb Ddx39b Hjurp Celsr1 Prrc2a GM20388 Dag1 Sparc Rangap1 Sulf2 Csnk1e
Emilin1 Colgalt1 Trio Tmem131 Ski Nid2 Amotl2 Ldlr Cherp Vps54 Ywhae Gpc3 Mycn Maz Glg1 Lamc1 Scube3 Nedd4 Surf4 Dhcr24 Vdac1 Hnrnpd Gm8797 Rpl12 Bcl2l11
Pprc1 Psme4 Sfrp1 Fam120a Vars1 Dynll1 Ints3 Etnk1 Col4a1 Actc1 Scd1 Ankrd52 Col1a1 Pgam1 Ipo9 Nup210 Rpl15 Map4k4 Stip1 Thbs1 Lmnb1 Tacc2 Col2a1 Plk1 Mybbp1a
Rpl8 Traf3 Hyou1 Slc25a3 Ptprf Rad21 Bag6 Ruvbl2 Ptprs Zfp36l1 Rrm2 Agrn Heg1 Sox4 Cracd Ncstn Golga4 Rps9 Myh6 Frem2 Fads2 Eif2s3x Mcm3 Hsp90b1 Gnas
Ptk7 Ybx3 Rrbp1 Rpsa Pebp1 Plxnb2 Pcnp Vcan Fbn2 Srpra Fn1 Irs1 Tnpo1 Atp5f1b Cnot6 Lhfpl2 Pdia4 App Adgra3 Zmiz2 Ntn1 Copg1 Isca1 Prc1 Gldc
Myh10 Nrp2 Phrf1 Hnrnpa2b1 Polr2a Pxdn Fat1 Tenm4 Acat2 Wasl Atp6-ps Cbx2 Adam10 Ubqln2 Trrap Dnajc3 Usp36 Nectin1 Gnai2 Zmiz1 H2az1 Atxn2l Gm29216 Cct7 Col1a2
Arhgdia Mcm2 Pcbp1 Dcakd Rnf38 Aars1 Rev3l Emb Rnps1 Prrc2b Calu Hbb-y Emc1 Hnrnpul2 Stmn1 Cubn Sfpq Wdfy3 Myo1c Dab2ip Anp32b Hba-a2 Usp19 Fndc3b U2af2
Ddx17 Elavl1 Celf1 Podxl Pa2g4 Gpx3 Nid1 Actb Vangl2 Arf1 Gja1 Acta2 Map7d1 Sort1 Fbln1 Prdx1 Itgav Fndc3c1 Tubb5 Hmga1 Dgcr2 Fkbp4 Hba-x Fxr1 Col4a2
Fkbp1a Chtf8 Sf3b4 Got2 Pkdcc Msi1 Ttr Neurl4 Brd2 Tmem132a Ep400 Itga6 Lman2 Hmga2 Snrnp70 Snrpb Notch1 Pfn1 Sall2 Peg10 Pbdc1 Txnrd1 Ccnd1 Sdc3 Ergic1
Wnk1 Arid1a Eaf1 Smarca4 Dpysl5 Ppp1r37 Brd3 Dynll2 Calr Hmgcr Piezo1 Snn Idh1 Apob Kdm6a Uggt1 Hspa8 Tmsb10 Mta1 Dip2b Rps2 Syvn1 Hbb-bh1 Wiz Ptch1
Slc4a1 Ppp3cb Txndc5 Ckap4 Oaz1 Rps29 Uba1 Gm7336 Wdr26 Spen Nomo1 Rpl36 Mlec Ncoa6 Sec61a1 Kif5b Rpn1 Mdk Raver1 Sqle BC005537 Rpn2 Actn4 Sf3a1 Hba-a1
Hnrnpm Igf2r Manf P4hb Ccnd2 Atp2a2 Apoa1 Med25 Rplp1 Gnb2 Dchs1 Tulp4 Atp7a Clstn1 Cfl1 Akt1 Dbn1 D5Ertd579e Col5a1 Ube2z Ttyh3 Actg1 Nisch Nrp1 Dnmt1
Vim Lama1 Mest Ncapd2 Acly Setd7 Ubap2l Pip5k1c Tcf3 Lamb1 Itgb1 Rnf4 Tead1 Slc2a1 Igf1r Uqcrc1 Rpl10 Hmgcs1 Ahcyl1 Wbp11 Parp1 Ywhag Mbtps1 Kirrel1 Slc2a3
Man2a1 Srebf2 Hipk3 Ubc Fasn Ugp2 Prtg Dab2 Hspg2 Ddost Hsph1 Ap2m1 Lin28a Prkar1a Rere Lamp1 Macroh2a1 Kdm5c Flna Fus Slc25a37 Eif5a Dcaf7 Uba52 Sfrp2
Gli3 Atp11a Gps1 Uhrf1 Lrp1 Kpnb1 Prdx2 Cad Psmd3 Nfe2l1 Mapk1ip1l Rbfox2 Myc Tcof1 Klhdc10 Apoe Glyr1 Hcfc1 Lama5 Qki Espl1 Marcksl1 Gm26992 Myo1b Tuba1b
Stt3b Xbp1 Itga3 Rpl14 Ece1 Mprip Ganab N4bp2 Edem1 Prpf19 Dock7 Tpm1 Fgfr1 Idi1 Ddb1 Ctbp1 Igfbp4 Farp1 Csnk1d Mex3a Aplp2 Mis12 Eif4h Atp1a1 Pkm
Slc38a2 Pcgf3 Ptgfrn Crabp1 Sf1 Canx Mmp2 Psap Cemip2 Eif4g1 Cic Insig1 Scd2 Tmsb4x Ddx3x Igdcc3 Afp Mdc1 Itga5 Anp32e Srrm2 Col5a2 Cald1 Ubr4 Serpinh1
Sun1 Pcdhgc3 Ddr1 Mdn1 Map4 Plagl1 Trim28 Bmpr2 Loxl2 Prpf8 Anln Top1 Myo10 Fdps St13 Pum1 Nucks1 Cdh11 Lrp5 Pdia6 Tnks Id3 Rnf44

Down-regulated or lower (496):
Rps20, Casd1, Luc7l2, Nol11, Pnrc2, Rps4x, Smc2, Zc3h14, Rdx, Nup98, Ranbp2, Rps10, Ddx23, Trip12, Mcm5, Gm13461, Nop56, Nopchap1, Zwint, Gm9531, Odf2, Rpl9, Nynrin, Nf1, Azin1,
Purb, Nop58, Timm23, Zgrf1, Khsrp, Eid1, Rab3gap1, Ppp1r7, Ccni, Kpna3, Arhgap28, Btf3l4, Cops2, Cenpf, Ccnb1, Kdm5d, Zfp945, Dync1h1, Rps27a, Rpl36a, Lrrc58, Eif2s1, Pcf11, Psmb1, Cecr2,
Eef1a1, Mid1, Son, mt-Nd3, Usp14, Zmym4, Gm15500, Ddx52, Tbl1x, Noct, Rcbtb2, Gm10052, Psat1, Nras, Rpl32, Parl, Sclt1, Rpl17, Arcn1, Gpbp1, Klhl9, Gm14681, Orc3, Ppip5k2, Tpm4,
Mcm6, Armcx2, Ptbp3, Usp37, Eif1ax, Seh1l, Ccng1, Ankrd17, Nsd1, Kdm5a, Eif2s3y, Hdlbp, Sumo2, Gm10123, Dzip3, Pgrmc1, Rps18, N4bp2l2, Sp3, Rplp0, mt-Nd4, Rbbp7, Zfp91, Mki67, Hp1bp3,
Cse1l, Cd59b, Cenpe, Rlf, Hectd1, Usp22, Usp1, Gspt1, Smarca5, mt-Nd4l, Trim37, Supt16, Xrn2, Morf4l1, Cnot1, Tardbp, Tasor, Pum2, Cul1, Stag2, Eno1, Lyar, Hnrnpu, Srcap, Arhgap35,
Mga, Cnbp, Abce1, Cct3, Ccdc88a, Peg3, Tspan6, Shoc2, Rpl30, Snx5, Gm28539, Sub1, Gm4366, Dkc1, Ogt, Gtf2a1, Rpl6, H2ax, Hnrnpf, Ddx6, Sae1, Hells, Fem1b, Slc38a6, Casp8ap2,
Capza1, Ivns1abp, Trpm7, Smchd1, mt-Nd5, Gm16867, Ubr3, Plk4, Ssbp2, Set, Ybx1, Ppp2r5a, Rps14, mt-Co1, Stag1, Gdi2, Gm10076, Psmc6, Iqgap1, Lrrc40, Xpo1, Rpl27a, Gm8186, Arg1, Tlk2,
Yme1l1, Syncrip, Ro60, Prrc2c, Rps5, ADSS, Ddx3y, Zfp280c, Igfbp5, Ptcd3, Slc25a5, Tpi1, Klhl24, Rps6-ps4, Nsun2, Gm4332, Timm8a1, Rpl10-ps3, Gm42927, Gm10288, Tcf12, Ywhaq, Tra2b, Gm6483, Rps8,
Larp7, Pgk1, Clk1, Nono, Rabgap1, Tgs1, Atm, Armcx4, Ctnnb1, Zmym2, Hnrnpul1, Marcks, Mtrex, Adh5, Fam162a, Cd24a, Phip, Eif3a, Akap11, Rps7-ps3, Nucleolin, Tnrc6b, Eif4a-ps4, Gm9794, Bccip,
Arhgap12, Rpsa-ps10, Nmt2, Fam199x, Klhl7, Apc, Rps26, Anapc4, Nacc1, Rpl15-ps3, Med1, mt-Co2, Bnip3l, Mat2a, Add3, Rps12-ps3, Zc3h15, mt-Nd2, Uba6, Immt, Eef1b2, Metap2, Ago2, U2surp, Zfp704,
Krit1, Gmps, Pdgfra, Xlr3b, Bex2, Gm20716, Dcp2, Zfp386, Strbp, Bex3, Gm8203, Caprin1, Kif15, Cops4, Eif3e, Dtl, Gtf2h3, Ptpn4, Itgb8, Cdca7, Rpl10a-ps1, Rpl7, Psip1, Naa50, Pafah1b2,
Faf1, Gm5537, Gm7536, Dhx9, Hif1an, Bclaf1, mt-Cytb, Gm8113, Smc3, Atr, Actr2, Ddx1, Sox11, Ipo7, Pik3c2a, Mthfd1l, Matr3, Sinhcaf, Golgb1, Rps6ka6, Casp2, Usp29, Rps3a1, Pnisr, Zyg11b,
mt-Nd6, Npat, Rnf145, Vps35, Pdk1, Sephs1, Rbm26, Herc1, Eif3j2, Psmb7, Ptges3, Shprh, Ppp4r2, B3gnt5, Srsf1, Akap9, Gm17131, Rpl3-ps1, Tex10, Btaf1, Rpl31, Cdv3, Zfp518a, Tpt1, Atad2,
Gnb1, Zhx1, Gm15427, Pspc1, Heatr1, Rps25, Gm4735, Dars1, Rpl27-ps3, Rbm25, Zfp760, Nhsl2, Sf3b1, Kdm5b, Zfp422, Ewsr1, Bzw2, Zbtb37, Gm13237, Fam111a, Nasp, Khdrbs1, Rpl22, Rps15a, Sf3b3,
Srsf5, Nfyb, Zfp292, Rpl35a, Ncapg2, Igf2bp3, Csnk1a1, Bptf, Nup153, Ppp4r3b, Gm4204, Rpl31-ps8, Phf20, Mtmr2, Nsa2, Rpl23a-ps3, Srsf10, Zfp871, Cct5, Zfp207, Entpd4, Fkbp3, Hnrnpa1, Ddx46, Birc6,
Hmgb1, Hnrnph2, Ptma, Gm10163, Ctdspl2, Ncbp1, Hmgn2, Zfp266, Rps27a-ps3, Fignl1, Pign, mt-Nd1, Gpd2, Rps11, Myef2, mt-Co3, Cnot2, Ttc3, Snrnp200, Nap1l4, Ipo11, Hif1a, Rpl26, Taok1, 2610005L07Rik,
Smc4, Gnai3, Cop1, Naa15, Ankfy1, Bzw1, Gapdh, Rps27, Gm9385, Msl2, Arih1, Ywhaz, Msantd4, Anapc5, Ankhd1, Grip2, Tasor2, Serbp1, Zfp799, Zfp26, Rpl30-ps9, Myh9, Hsp90aa1, Impact, H3f3a,
mt-Atp6, Eprs1, Jmjd1c, Kif5c, Cep290, Lars1, Pcm1, Eif3c, Eif2a, Timeless, Zfp317, Pbx1, Lsm12, Psmc1, Nap1l1, Wdr43, Kpna1, Ppp1cc, Uty, Rmnd5a, Epm2aip1, Cmah, Gm14226, Usp34, Csnk2a1,
Atp5f1a, Rbm3, Luc7l3, Atxn1l, Brca2, Tiparp, Psma3, 6820431F20Rik, Tomm20, Paics, Pabpc1, Rlim, Rbmxl1, Gm15501, Fktn, Rrm1, Mex3c, Cct4, Tomm70a, Ldha, Polr2b, Rpl4, 4833420G17Rik, Timcc, Eif3m,
Lars2, Fubp1, Rpl21, Cbx5, Gtpbp4, Copb2, Resf1, Ptbp2, Gm28439, Odc1, Cbx3, Rpl14-ps1, Tsr1, Hprt1, Ftsj3, Ppp2ca, Rps17, Gm21092, Srsf3, Rps23, Hnrnpdl
